Organism: Homo sapiens
Source: Enrichr library LINCS L1000 Chem Pert
Set type: genes differentially expressed after treatment with a drug or compound
Resource: https://clue.io/

Up-regulated or higher (71):
TMCO1, HNRNPH2, CSN1S1, CEP72, TP53BP1, PRKG1, KLK3, CCDC121, XPO7, SPAG7, AQP1, CA14, YRDC, POU3F1, CA4, RASGRP2, WFDC8, DHRS7, PRCP, NPAS1, BCAR3, DOCK1, DKK3, GNG5, KCNS3,
ANKRD10, COL4A3, CMC2, NALF2, IGFBP2, FPGS, SYK, PPP2R5B, CHD8, IGFBP1, COPS8, SMNDC1, RASA1, NFIB, KIF5C, PRLH, MTNAP1, CARMIL1, ATP2B3, ANXA11, CRHR1, PPP2R5C, C6orf62, ITGA2B, CACNA1G,
FDFT1, FOXF1, FGF5, IL16, C11orf71, STX1A, GTF2E2, WASHC3, CKB, NPR2, HDAC6, CLPP, ECH1, HOMER2, ATP2B2, UBQLN2, DDIT4, GGCX, UTP14A, ADAMTS7, CCDC59

Down-regulated or lower (74):
- CRTC3 (CREB regulated transcription coactivator 3)
- RBM15B (RNA binding motif protein 15B)
- COL6A1 (collagen type VI alpha 1 chain)
- PAK6 (p21 (RAC1) activated kinase 6)
- ZNF586 (zinc finger protein 586)
- RIMS2 (regulating synaptic membrane exocytosis 2)
- CRY2 (cryptochrome circadian regulator 2)
- CNOT8 (CCR4-NOT transcription complex subunit 8)
- DBR1 (debranching RNA lariats 1)
- ARHGAP19 (Rho GTPase activating protein 19)
- TMEM258 (transmembrane protein 258)
- IGHM (immunoglobulin heavy constant mu)
- CTSE (cathepsin E)
- ASRGL1 (asparaginase and isoaspartyl peptidase 1)
- CRISP3 (cysteine rich secretory protein 3)
- JMJD7 (jumonji domain containing 7)
- ADCY9 (adenylate cyclase 9)
- CTSD (cathepsin D)
- ATP5F1B (ATP synthase F1 subunit beta)
- GABRR2 (gamma-aminobutyric acid type A receptor subunit rho2)
- ERAL1 (Era like 12S mitochondrial rRNA chaperone 1)
- COL8A1 (collagen type VIII alpha 1 chain)
- CHIC2 (cysteine rich hydrophobic domain 2)
- AAGAB (alpha and gamma adaptin binding protein)
- DDX19A (DEAD-box helicase 19A)
- ASB4 (ankyrin repeat and SOCS box containing 4)
- DHRS2 (dehydrogenase/reductase 2)
- HOXD10 (homeobox D10)
- INPP1 (inositol polyphosphate-1-phosphatase)
- ARMH3 (armadillo like helical domain containing 3)
- ZSCAN2 (zinc finger and SCAN domain containing 2)
- AMZ2 (archaelysin family metallopeptidase 2)
- ZSCAN18 (zinc finger and SCAN domain containing 18)
- C5 (complement C5)
- HEG1 (heart development protein with EGF like domains 1)
- RAB3GAP1 (RAB3 GTPase activating protein catalytic subunit 1)
- GRID2 (glutamate ionotropic receptor delta type subunit 2)
- ARHGAP22 (Rho GTPase activating protein 22)
- PPP2R5D (protein phosphatase 2 regulatory subunit B'delta)
- RFX1 (regulatory factor X1)
- SPINK2 (serine peptidase inhibitor Kazal type 2)
- CDHR1 (cadherin related family member 1)
- CENPC (centromere protein C)
- CYP2E1 (cytochrome P450 family 2 subfamily E member 1)
- CSN3 (casein kappa)
- RPL18 (ribosomal protein L18)
- PRDX6 (peroxiredoxin 6)
- PSMC6 (proteasome 26S subunit, ATPase 6)
- RFX5 (regulatory factor X5)
- ASAP3 (ArfGAP with SH3 domain, ankyrin repeat and PH domain 3)
- RFC2 (replication factor C subunit 2)
- SUGCT (succinyl-CoA:glutarate-CoA transferase)
- SLC3A2 (solute carrier family 3 member 2)
- IL6ST (interleukin 6 cytokine family signal transducer)
- ERLIN1 (ER lipid raft associated 1)
- HFE (homeostatic iron regulator)
- DOCK6 (dedicator of cytokinesis 6)
- GNB1L (G protein subunit beta 1 like)
- SRC (SRC proto-oncogene, non-receptor tyrosine kinase)
- EML3 (EMAP like 3)
- DHDDS (dehydrodolichyl diphosphate synthase subunit)
- AKR1C1 (aldo-keto reductase family 1 member C1)
- PRB1 (proline rich protein BstNI subfamily 1)
- CACFD1 (calcium channel flower domain containing 1)
- SLC38A6 (solute carrier family 38 member 6)
- KXD1 (KxDL motif containing 1)
- CALM1 (calmodulin 1)
- INF2 (inverted formin 2)
- DTX3 (deltex E3 ubiquitin ligase 3)
- SOD2 (superoxide dismutase 2)
- FRZB (frizzled related protein)
- DAPK1 (death associated protein kinase 1)
- PTGER4 (prostaglandin E receptor 4)
- ATP5F1A (ATP synthase F1 subunit alpha)

Set: CPC018 HEPG2 6H-cycloheximide-10.0
